Perturbed factor: Ahr (DataSet_11_315)
Species: Mus musculus
Database: KnockTF
Method: differential expression after knockdown or knockout of a transcription factor or cofactor; direction is not given

Most changed genes, in the source's order (200):
Tubb2b A2m Ctse Hbb-b1 Tiam2 Rspo1 Tmc5 Gm19510 Cfd Pkhd1l1 Rdh1 Cxcl17 Adcy1 Ypel4 Matcap2 Tmprss7 Xlr4a Cyp2c53-ps Mep1b Ano2 Dppa3 Sult1e1 Exo1 Cabp4 Mmp12
Syt12 Serpinb1c Fam107a Cidea Nos2 Gm17746 Or10j5 Ascl3 Cngb1 Msln Npcd Sema3e Ces2d-ps Scarna2 Cxcl13 Dlgap3 Mid1 Hmmr Slc10a6 Me3 Cyp2a4 Cyp2a22 Tubb3 Pdzd7 Tox2
Gm10804 Ms4a1 Mmp13 Xlr4c Ticrr Lrrn4 2700054A10Rik Gm11992 Mt2 Fut2b 1700063D05Rik Slc10a2 Mns1 9530052E02Rik Fgf21 Upk3b Igdcc4 Dmbt1 Arxes1 3300005D01Rik Lancl3 Gm4262 Cxcr5 Tff2 Gnaz
Xkrx Inpp5j Mt1 Angptl1 Fmo3 Cd19 Capn11 Wnt11 Gpr173 Ptgs2 Gm14634 Mas1 Erp27 Gsta13 H2-Eb2 Fut1 Sult4a1 9930111J21Rik2 Shisa7 Cr2 Lars2 Fcer2a Bend5 Zbtb8b Kif14
9930014A18Rik Steap4 Efcab9 Tnfrsf13c Dnali1 Zfp389 Ugt2b37 Ces1a G530011O06Rik H19 Msmp Ano5 Wfdc3 Scn5a Col17a1 Sowaha Lcn2 Cacng1 6430710C18Rik Hsh2d Trpm3 Gsta1 Cdhr2 Creld2 Sack1a
Cyp7a1 Cyp2b13 Cidec Kbtbd12 Gpnmb Ttll8 Bub1 En2 Il1rl1 Cma1 Sprr2a1 Faxc Nxph3 Sack1b Mirlet7i Gm5766 Gm9159 Mir485 Mir412 Gm12238 Pla2g4b D5Ertd605e AW046200 Pdpn Tnfaip8l3
Sult3a1 Tex54 Cytl1 Sult2a2 Steap1 Etv4 Serpina3n Stpg1 Arhgef28 Erdr1x Col4a6 Mup16 Tubb6 Il4i1 Pappa Ptpn20 Rfx4 Iqgap3 E030013I19Rik Timp1 BB123696 Krt23 Tacc2 Map3k6 Slc19a3
Pnck Gpx2 C2cd4c Prkg2 Trat1 Tmem63c Il1r1 Cdkn1a Or5m5 Lmod3 Slc39a10 Osr1 Usp43 C230035I16Rik Tmem171 Sprr1a Plin4 Obp2a Dnm3 Slc7a3 Ccr10 Gria4 Htr7 Ifng Nxph1
